Organism: Homo sapiens
Source: Enrichr library RummaGEO DrugPerturbations 2025
Set type: genes differentially expressed after treatment with a drug or compound
Resource: https://rummageo.com/

Up-regulated or higher (1280):
AAMP, ABCA2, ABCB8, ABCC3, ABCC5, ABCD1, ABHD11, ABHD12, ABHD14B, ABHD16B, ABT1, ABTB1, ACAD9, ACADS, ACKR3, ACO2, ACOT11, ACOT7, ACOT8, ACOX3, ACSL5, ACTN1, ADA, ADAP1, ADAT3,
ADI1, ADIRF, ADISSP, ADM5, ADORA2B, ADRA2B, ADRA2C, ADRM1, AEN, AGAP3, AGFG2, AGPAT2, AGPAT3, AGR2, AGRN, AKAP17A, AKAP8, AKR1C1, AKR1C2, AKR1E2, AKR7A2, ALDH16A1, ALDH3A1, ALDH3B1, ALG12,
ALKBH5, ALKBH7, ALOX5, ALPG, ALYREF, AMDHD2, AMFR, AMOTL2, AMPD2, ANAPC11, ANAPC5, ANKRD16, ANKRD35, ANKRD65, ANKRD9, ANXA10, ANXA8L1, ANXA9, AP1M1, AP5S1, AP5Z1, APBA2, APBA3, APOL1, APRT,
ARAP1, ARC, ARF1, ARHGAP23, ARHGAP27, ARHGAP39, ARHGEF1, ARHGEF10L, ARHGEF16, ARHGEF18, ARL2BP, ARL4D, ARMC5, ARPC1B, ARRB1, ARRDC1, ASB13, ASB2, ASCL2, ASL, ATAD3B, ATG4B, ATG4D, ATP13A2, ATP2C2,
ATP5F1D, ATP5IF1, ATP5MC3, ATP5PF, ATP6V0E2, ATP6V1B1, ATP6V1F, ATPAF2, AURKAIP1, AVPI1, B3GALT4, B3GNT8, B4GALT4, B4GAT1, BAD, BAG1, BAG3, BAIAP3, BBLN, BBS2, BCAR1, BCKDK, BCL2L12, BCL6, BCL7C,
BDH1, BEGAIN, BHLHE40, BICDL2, BID, BLCAP, BLOC1S4, BMP3, BOK, BOP1, BRAT1, BRME1, BSCL2, BSG, BST2, BTBD2, BTG2, C10orf95, C16orf54, C16orf86, C19orf25, C19orf33, C19orf47, C19orf81, C1orf159,
C1orf35, C1QL1, C1QTNF6, C2CD2L, C2CD4C, C2orf81, C8orf82, CA9, CAB39L, CABLES2, CACTIN, CADPS, CALHM2, CALML5, CAMSAP3, CAPN10, CAPN15, CAPNS2, CARD10, CBARP, CBR1, CC2D1A, CCDC12, CCDC124, CCDC187,
CCND3, CCNDBP1, CCNF, CCNQ, CD82, CD9, CDAN1, CDC34, CDC42EP5, CDC45, CDIPT, CDK2AP2, CDKN2D, CDPF1, CDX2, CEACAM1, CEACAM6, CEACAM7, CEBPA, CEBPB, CENPM, CENPV, CENPX, CERS3, CES2,
CFAP298, CHADL, CHERP, CHFR, CHID1, CHLSN, CHMP1A, CHMP6, CHPF, CHST12, CHTF18, CIB1, CIMAP1B, CIMAP1C, CIMIP2A, CISD3, CKB, CKLF, CLCA2, CLCA4, CLCN2, CLDN4, CLDN7, CLEC11A, CLIC3,
CLMB, CLN3, CLPP, CNNM3, COG7, COMT, COMTD1, COPE, COPG1, COPS9, COQ4, COQ8A, CORO1B, COTL1, COX14, COX5B, COX6B2, COX6C, COX8A, CPAMD8, CPNE1, CPSF1, CREG2, CRIP2, CROCC,
CRYBG2, CSNK1G2, CSRNP1, CST3, CTBP1, CTDP1, CTNNBIP1, CTSH, CTU1, CXXC5, CYB5B, CYB5R1, CYBA, CYBC1, CYFIP2, CYP2J2, CYP2S1, CYP4F22, CYSRT1, D2HGDH, DAD1, DBNL, DCTN3, DDIT4, DDTL,
DEDD2, DEF6, DEF8, DEGS2, DENND3, DGAT1, DGAT2, DGCR2, DGKQ, DHFR, DHRS1, DHRS11, DHRS13, DHRS2, DHRS3, DHRS9, DHX30, DHX34, DIDO1, DIP2A, DISP2, DLEC1, DMBX1, DMRT2, DNAAF5,
DNAJA3, DNAJA4, DNAJB1, DNAJB12, DNAJC15, DNASE1L2, DNMT3B, DNPEP, DNPH1, DOCK6, DOHH, DOK4, DOK7, DOT1L, DPEP3, DPH2, DPP7, DPYSL4, DRG2, DSCAML1, DTX2, DTYMK, DUSP13A, DUSP14, DUSP18,
DUSP3, DUSP9, DVL1, DVL2, DVL3, DYNC2I2, E4F1, ECHS1, ECI1, EDARADD, EEF1D, EEIG1, EFHD2, EFNB1, EGFL7, EGLN3, EHD1, EHD2, EHD4, EHMT2, ELF3, ELOB, ELOVL3, EMC6, EMC8,
EMD, EML2, ENKD1, EPAS1, EPDR1, EPHB6, EPN1, EPN3, EPS8L2, EPS8L3, ESRP2, ETFB, ETV5, EVA1B, EVPL, EXOSC4, F12, FAAP100, FAAP20, FABP4, FABP6, FAM114A1, FAM174B, FAM174C, FAM234A,
FAM25G, FAM53B, FAM89B, FANCE, FASN, FASTK, FBLN1, FBXL18, FBXW5, FBXW9, FCSK, FEM1C, FGFR3, FGFR4, FIBCD1, FKBP2, FKBP8, FLYWCH1, FLYWCH2, FNDC10, FOLR2, FOS, FOXRED1, FOXRED2, FRAT1,
FRMD8, FSCN1, FSTL4, FURIN, FXYD3, GAA, GADD45B, GADD45G, GADD45GIP1, GAK, GALK1, GALP, GALR2, GATA2, GATA3, GATA5, GATD3, GCDH, GDF15, GET4, GGN, GGT6, GID4, GIPC1, GLI4,
GLS2, GLTP, GLTPD2, GMEB2, GNA11, GNAS, GNB1L, GNB2, GNL1, GPAA1, GPC1, GPD1L, GPNMB, GPR157, GPR20, GPR27, GPRC5C, GPT2, GPX1, GPX2, GPX3, GRHL1, GRIN2D, GRIN3B, GRIP2,
GRK2, GRTP1, GSDMD, GSTA1, GSTT2B, GTPBP3, GUCA2A, H1-10, H2AC7, H2AJ, H2AX, HACL2, HAGH, HAGHL, HAUS5, HAUS8, HBQ1, HCAR2, HCFC1, HCLS1, HDAC10, HELZ2, HES4, HEXD, HEY1,
HID1, HIGD2A, HIP1R, HLA-C, HLA-E, HMCN2, HMX1, HMX2, HOOK2, HOPX, HOXC10, HPCAL1, HPGD, HPS1, HS1BP3, HS6ST1, HS6ST3, HSF1, HSPA1B, HSPB1, IBA57, ID1, ID3, IDH1, IDH3G,
IER5, IFIT2, IFRD2, IGF2, IGFBP2, IGFBP3, IGFL1, IGSF8, IGSF9, IKBKG, IL10RB, IL20RA, IMP4, IMPA2, INKA1, INO80C, INPP5A, INTS1, IRAK1, IRF2BP1, IRF5, IRX4, ISCU, ISYNA1, ITGB5,
ITM2C, IVL, JAG2, JAK3, JDP2, JMJD7, JMJD8, JOSD2, JTB, JUN, KANK2, KCNH4, KCNK5, KCNK7, KCNN4, KCNQ2, KCNS3, KCTD13, KCTD5, KDF1, KDM4B, KIAA0513, KIAA0930, KIAA2013, KIF17,
KIF22, KIFC3, KLC3, KLC4, KLHDC4, KLHL21, KLK8, KREMEN2, KRT13, KRT4, KRT83, KRT86, LAD1, LAMA5, LAMTOR2, LAMTOR4, LEMD2, LETM1, LGALS3, LGALS3BP, LGALS9C, LGMN, LHPP, LIMCH1, LIMS4,
LINGO1, LKAAEAR1, LLGL2, LMAN2, LMNA, LMNB2, LMNTD2, LOC102724428, LOC102724560, LONP1, LOXL1, LPAR5, LPCAT4, LRATD1, LRCH4, LRFN2, LRP10, LRP5, LRPAP1, LRRC26, LRRC3, LRRC41, LRRC45, LRRC61, LRRC8A,
LRWD1, LSR, LTBR, LTC4S, LY6D, LYPD3, LYSMD4, LZTR1, LZTS2, MACROH2A2, MAEA, MAFF, MAGEA1, MAN2A2, MAN2B2, MANBAL, MANEAL, MAOA, MAP2K3, MAP3K11, MAP4K2, MAPK12, MAPK13, MAPK7, MAU2,
MAZ, MCM3AP, MCM4, MEAK7, MED16, MED30, MED9, MEST, MFN2, MFSD12, MGRN1, MIB2, MICALL2, MICOS13, MID1IP1, MIDN, MIEF2, MIPEP, MISP, MKNK2, MLF1, MLPH, MLST8, MMAB, MMEL1,
MMRN2, MOCS1, MOGS, MON1B, MPND, MPPE1, MPRIP, MPST, MRFAP1L1, MRGBP, MRM1, MROH1, MRPL18, MRPL34, MRPL36, MRPL4, MRPL43, MRPL57, MRPS11, MRPS16, MRPS26, MRPS34, MTFP1, MTSS2, MUC20,
MUS81, MUTYH, MVB12A, MVD, MXD4, MYBBP1A, MYC, MYEOV, MYH14, MYH9, MYO1E, MZT2A, MZT2B, N4BP3, NAA60, NAAA, NADK, NADSYN1, NAGPA, NAPRT, NAXD, NCBP2AS2, NCDN, NCF4, NCKAP5L,
NCLN, NCOR2, NDN, NDUFA11, NDUFA2, NDUFAF8, NDUFB7, NDUFS8, NDUFV1, NECTIN4, NELFA, NELFB, NFATC1, NHERF1, NHERF2, NICOL1, NINJ1, NIPAL4, NIT2, NKPD1, NME1-NME2, NOC4L, NOL3, NOTCH1, NOTCH3,
NOXA1, NPAS1, NPAS2, NPDC1, NPEPL1, NR1H2, NR2C2AP, NR2F6, NRTN, NSMCE1, NSUN5, NT5C2, NTHL1, NUBP2, NUDT14, NUP210, OAF, OAS1, OAT, OAZ1, OGFOD3, OGFR, OLR1, OPLAH, ORAI1,
OSBP2, OSBPL2, OVCA2, OXLD1, PACS2, PACSIN3, PALMD, PAM16, PANK4, PARP10, PAXX, PCBD1, PCBP4, PCED1B, PCSK1N, PCSK6, PCSK7, PDE3B, PDHA1, PDXDC1, PDXK, PDZD2, PDZK1, PEBP1, PEDS1,
PEDS1-UBE2V1, PEPD, PERM1, PFAS, PFKFB3, PFKL, PFKP, PGAP3, PGP, PHPT1, PIAS3, PIEZO1, PIGG, PIGL, PIM3, PIP5K1C, PITPNM1, PITX1, PIWIL1, PKDCC, PKMYT1, PKP3, PLA2G2A, PLA2G2F, PLAAT3,
PLCXD1, PLD3, PLD6, PLEC, PLEKHH3, PLEKHO2, PLIN3, PLIN4, PLLP, PLPP2, PLPPR2, PLXNA1, PLXNA2, PLXNB2, PLXNB3, PLXND1, PMPCA, PNPLA4, PODXL2, POLD4, POLGARF, POLH, POLR2E, POLR2L, POLR3K,
POLRMT, POMGNT2, POTEF, POU2AF2, PPAN-P2RY11, PPARD, PPDPF, PPP1R16A, PPP1R26, PPP2R3B, PPP6R1, PPP6R2, PRICKLE1, PRICKLE3, PRICKLE4, PRKCD, PRMT2, PROC, PROCR, PROM2, PRPF6, PRPSAP2, PRR13, PRR15, PRRT1,
PRSS27, PRSS8, PRXL2A, PRXL2B, PSMA7, PSMB10, PTBP1, PTGER4, PTGES, PTK6, PTK7, PTOV1, PTPRF, PTPRS, PTRH1, PTRHD1, PUF60, PWP2, PWWP2B, PXMP2, PXMP4, PYCARD, PYCR1, PYCR2, PYCR3,
PYM1, QPRT, QTRT1, R3HDM4, RAB11FIP3, RAB20, RAB25, RAB26, RAB40C, RAB43, RAB5IF, RABAC1, RAD23A, RANBP1, RARG, RASA4, RASSF7, RAVER1, RBCK1, RBM14-RBM4, RBM38, RBM42, RBX1, RDH13, RECQL4,
REEP4, REEP6, RELT, REPIN1, RER1, RET, REX1BD, REXO2, REXO5, RFX2, RFXANK, RGS12, RGS14, RGS16, RGS19, RHBDD3, RHBDF2, RHBDL2, RHOBTB2, RHOT2, RHPN1, RHPN2, RILPL1, RIN1, RIPK3,
RIPK4, RITA1, RMI2, RMND5B, RNASE12, RNASEH1, RNASEH2A, RNASEK, RNASET2, RNF126, RNF166, RNF187, RNF31, RNF4, RNF5, RNF7, RNPEPL1, RNPS1, RPLP1, RPP21, RPS19BP1, RPS28, RPUSD1, RPUSD2, RRAD,
RRAS, RTL10, RTL8A, RTL8C, RTN4RL2, RUVBL2, RXRA, S100A14, S100A4, S100A9, S100P, S1PR4, SAMD10, SAP18, SAPCD2, SCAND1, SCLY, SCNN1B, SCRN2, SDC1, SDC2, SDF4, SDSL, SEMA3B, SEMA4B,
SERF2, SERINC2, SERPINE1, SERTAD1, SESN2, SF3A2, SF3B5, SGSH, SGTA, SH2D3A, SH3GLB2, SH3TC1, SHC1, SHISA5, SHKBP1, SHMT1, SHROOM1, SIGIRR, SIGMAR1, SIM2, SIRT2, SIRT7, SIVA1, SIX5, SKIC8,
SLBP, SLC10A3, SLC16A5, SLC19A1, SLC1A5, SLC1A6, SLC1A7, SLC25A10, SLC25A11, SLC25A22, SLC25A39, SLC25A6, SLC27A1, SLC29A1, SLC2A10, SLC2A4RG, SLC2A6, SLC31A2, SLC35A2, SLC35E4, SLC35H1, SLC38A10, SLC39A13, SLC39A3, SLC39A4,
SLC44A3, SLC45A3, SLC52A2, SLC66A2, SLC9A1, SLCO4A1, SLX1A, SLX9, SMARCA4, SMDT1, SMTN, SMUG1, SNAI3, SOX18, SP6, SPATA20, SPDEF, SPG7, SPINK4, SPINT2, SPIRE2, SPNS1, SPOCD1, SPRR1A, SPRR3,
SPSB1, SPSB2, SPSB3, SRC, SREBF1, SRRM5, SRXN1, SSBP4, SSH3, SSNA1, SSTR5, ST14, ST3GAL4, ST3GAL5, STARD10, STEAP3, STK11, STK11IP, STK25, STRA6, STRN4, STX10, SULT4A1, SURF6, SWSAP1,
SYNGR1, SYNGR2, SYT8, SYTL2, TACC2, TADA2B, TAPBP, TARBP2, TAX1BP3, TBC1D14, TBC1D25, TBC1D8, TBC1D9B, TBCC, TBL3, TBX1, TBX2, TCF19, TECR, TEDC2, TELO2, TEN1, TFF1, TGM5, THAP11,
THAP4, THAP7, THAP8, THEM6, TIAM1, TICAM1, TIMM17B, TIMMDC1, TJAP1, TJP3, TK1, TKFC, TLE2, TLE6, TMC6, TMED1, TMED3, TMEM102, TMEM107, TMEM109, TMEM11, TMEM115, TMEM121, TMEM129, TMEM134,
TMEM151A, TMEM177, TMEM184B, TMEM201, TMEM222, TMEM223, TMEM259, TMEM37, TMEM40, TMEM42, TMEM51, TMEM52, TMEM53, TMEM54, TMEM79, TMPRSS13, TMPRSS4, TMT1A, TMUB1, TNFAIP2, TNFRSF12A, TNFRSF1B, TNIP2, TNK2, TNN,
TNNI3, TNXB, TOLLIP, TOM1, TOM1L2, TONSL, TOP3A, TOR4A, TOX2, TP53I11, TPD52L2, TRABD, TRADD, TRAK1, TRAPPC12, TRAPPC6A, TREX2, TRIM11, TRIM29, TRIM31, TRIM7, TRIM8, TRIOBP, TRIP6, TRMT112,
TRMT2A, TRMT44, TRMT61A, TRPM2, TRPM4, TRPV2, TSC2, TSEN34, TSHZ3, TSKU, TSLIG3C, TSPAN14, TSPAN15, TSR3, TSSC4, TSTD1, TTC19, TTC22, TTC9, TTLL12, TTYH3, TUBB2A, TUBGCP2, TUT1, TWF2,
TWIST2, TXN2, TYSND1, UBE2J2, UBE2O, UBE2S, UBIAD1, UBL4A, UBOX5, UCKL1, UGT1A6, UMPS, UNC5B, UNC93B1, UPK1B, UPK2, UPK3BL2, UQCC3, UQCC4, UQCR10, UQCRQ, USH1G, USP20, VEGFA, VILL,
VKORC1, VLDLR, VMA22, VPS51, VSIG2, VSIR, VWA1, VWA7, WDR13, WDR18, WDR54, WFS1, WNT3A, WNT6, WNT7B, WRNIP1, WSCD2, XKR8, XRCC3, XYLT2, YIF1B, ZBTB42, ZBTB7B, ZC3H18, ZCCHC24,
ZDHHC24, ZDHHC7, ZDHHC8, ZFAND2B, ZFP36, ZFPL1, ZFPM1, ZFYVE21, ZG16B, ZMYND11, ZMYND19, ZNF185, ZNF205, ZNF287, ZNF296, ZNF316, ZNF324, ZNF467, ZNF488, ZNF511, ZNF524, ZNF696, ZNF746, ZNF76, ZNF771,
ZNF837, ZNRD2, ZNRF1, ZWINT, ZXDC

Down-regulated or lower (777):
AASS, ABCA10, ABCB7, ABCC4, ABITRAM, ABL2, ACAA2, ADAM22, ADAMTS1, ADAMTS9, ADGRL2, ADH5, ADNP, ADNP2, AFDN, AFF4, AFG2A, AFTPH, AHI1, AIDA, AKAP12, ALDH7A1, ALKBH8, ALX1, AMOT,
AMOTL1, ANKIB1, ANKRD17, ANKRD40, ANKRD50, ANO1, ANP32A, ANP32B, ANTXR1, ANTXR2, ANXA3, AP1G1, APP, AREG, ARHGAP21, ARHGAP42, ARHGEF37, ARIH1, ARL4A, ARMCX1, ARMCX2, ARMCX4, ASNS, ASTN1, ASXL2,
ATF6, ATF7IP, ATG2B, ATP11C, ATP1B1, ATP2A2, ATXN7, AVL9, AXL, B3GALNT1, B4GALT5, BACE1, BAZ1A, BAZ1B, BAZ2B, BBS9, BCHE, BCL11B, BCL2A1, BDH2, BICC1, BLTP1, BMAL2, BOD1L1, BPTF,
BRD10, BRWD3, BUB1B, C12orf75, C1orf74, C2CD5, C8orf88, CACHD1, CACNA2D1, CACNA2D3, CACNG7, CALD1, CALU, CAPRIN1, CAPRIN2, CBL, CBX1, CBX5, CC2D2A, CCBE1, CCDC93, CCL13, CCL20, CCN3, CCNB1IP1,
CCNK, CCNT1, CD109, CD44, CD59, CDC42BPA, CDCA2, CDCA7L, CDH2, CDK12, CDK14, CDK19, CDK8, CDKAL1, CDKN2A, CDV3, CEP128, CEP15, CEP170, CEP295, CEP95, CERT1, CFH, CHD7, CHST11,
CHST9, CIBAR1, CLASP1, CLCN3, CLMP, CLNS1A, CLSPN, CMBL, CMIP, CNN3, CNRIP1, CNTRL, COG5, COIL, COL22A1, COL5A2, COLEC11, COXFA4L3, CPLANE1, CSDE1, CSNK1G1, CSNK2A2, CSRNP2, CSRP2, CTAGE8,
CTNNAL1, CTSC, CTSO, CTSS, CTTNBP2NL, CWC27, CWF19L2, CXCL1, CXCL2, CXCL3, CXCL8, CYP2U1, CYYR1, DAB2, DAND5, DAPP1, DCBLD1, DCBLD2, DDHD2, DDI2, DDIT4L, DDX17, DDX18, DDX46, DDX52,
DDX56, DENND11, DHX33, DHX34, DHX40, DLG1, DLGAP5, DLX1, DMRTA1, DMRTA2, DMTF1, DNAJC10, DNAJC2, DOCK7, DPP4, DPYD, DPYSL3, DSC3, DSE, DSG3, DUSP4, DYNC1I2, DYNLL2, DYRK1A, DZIP1,
E2F3, EFEMP1, EFNB2, EHBP1, EHF, EIF2AK4, EIF3E, EIF3H, EIF4B, EIF4G2, EIF5, EIF5B, ELAVL2, ELOF1, ELOVL4, ELOVL6, ELP2, EMSY, ENAH, ENC1, EPB41L2, EPC1, EPC2, EPGN, ERAP1,
ERLIN2, ERRFI1, ESM1, ETS1, EXOC6B, EYA4, F2RL1, FAM20B, FANCD2, FAR2, FBXO32, FBXW2, FGD6, FHDC1, FHIP1A, FILIP1L, FKBP14, FKTN, FLII, FLRT2, FMN1, FMNL2, FMNL3, FNBP1L, FNTA,
FOXJ3, FOXN3, FRMD4B, FRMD6, FRMPD4, FST, FSTL1, FUBP1, FUT8, FXR1, G0S2, GABPB1, GALNT15, GATAD1, GCNT2, GDPD1, GIPC2, GJD3, GLI2, GLIPR1, GLIS3, GLRX, GNG2, GNPTAB, GOPC,
GPC4, GPX7, GREB1L, GSAP, GTF2F2, GTF3C4, GUCY1B1, HAUS1, HDAC2, HEPHL1, HIPK1, HIPK2, HIVEP2, HMGCR, HMGCS1, HMGXB4, HMMR, HNMT, HNRNPA2B1, HNRNPA3, HNRNPH1, HOXA7, HOXA9, HOXD13, HPS5,
HPSE, HSP90AA1, HSP90B1, HTR7, HYCC1, HYLS1, ICE1, IFI16, IFI44, IFTAP, IGF1R, IGF2BP3, IKZF3, IL13RA1, IL1A, INTS6L, IPO5, IPO7, IPO8, IQGAP2, ISL1, ITGA1, ITGA2, ITGA6, JADE3,
KAT6A, KBTBD2, KCNJ15, KDM1B, KDM6A, KDM7A, KIAA1549L, KIAA1671, KIDINS220, KIF14, KIF1B, KIF21A, KIFAP3, KLF7, KLHDC10, KLHL13, KMT2E, KPNA4, KPNB1, KRT6A, KTN1, KYNU, L3MBTL3, LEF1, LGALS12,
LIG4, LIPG, LPAR3, LPL, LRBA, LRFN5, LRP12, LRP6, LRPPRC, LRRC8D, LRRFIP1, LRRIQ1, LRRK1, LSM1, LSM11, LSM14B, LY75-CD302, LYPD6, MAMDC2, MAML2, MAP3K20, MAP7D3, MBD4, MBD5, MCF2,
MCL1, MCM8, MED13, MED13L, MED14, MEGF9, MELTF, METAP1, MEX3A, MEX3C, MFSD8, MGAT5, MICU3, MLH3, MLLT10, MMP1, MMP12, MNAT1, MOB3B, MPHOSPH6, MSANTD4, MSL1, MTAP, MTERF1, MTMR10,
MTMR2, MTNAP1, MTRF1L, MTURN, MTUS1, MUSK, MXRA7, MYO5C, N4BP1, NAF1, NAP1L1, NAV3, NECTIN3, NEDD4, NEDD4L, NETO2, NF1, NIBAN1, NID1, NIFK, NIN, NIPBL, NKAP, NKAPD1, NKRF,
NLK, NLN, NMU, NOL8, NPEPPS, NPIPA8, NPM1, NREP, NRG1, NRP1, NSA2, NSD3, NSRP1, NT5E, NUCKS1, NUP153, NUP155, NUP160, NUP43, NXPH2, OGT, OPHN1, OR4F17, ORC5, OSMR,
OXCT1, PABPC4, PABPC4L, PAFAH1B1, PAIP1, PALLD, PALM2AKAP2, PALS1, PANX1, PARD3B, PARP8, PARVA, PATL1, PBX1, PCDH10, PCDH18, PCDH20, PCDHB10, PCDHGA1, PCF11, PCNX1, PDCD1LG2, PDGFC, PEAK1, PEX5L,
PHF14, PHF20, PHF3, PICALM, PIK3C3, PIK3CG, PIK3R1, PIK3R3, PIKFYVE, PKP4, PLAA, PLBD1, PLEKHA2, PLEKHA5, PLEKHG4B, PLEKHH2, PLRG1, PLS3, PLXDC2, PMPCB, PNN, POGLUT3, POLG2, PON2, POPDC1,
POPDC3, PPFIBP1, PPHLN1, PPP2CB, PPP2R2A, PPP2R3C, PPP6R3, PRG2, PRICKLE1, PRKAB2, PRKAR2A, PRKCA, PROC, PRR11, PRRC2C, PSD3, PSME4, PSTPIP2, PTHLH, PTPN12, PTPN13, PTPN14, PTPN21, PTPRJ, PTPRK,
PTX3, QNG1, QPCT, QSER1, QTMAN, R3HDM1, R3HDM2, RAB12, RAB31, RAB3B, RABEP1, RABGGTB, RAD21, RAI14, RANBP17, RANBP6, RANBP9, RAPGEF2, RAPGEF6, RASAL2, RAVER2, RBFOX2, RBM27, RBMX, RCAN2,
RCOR1, RESF1, REV3L, RFX7, RGMB, RGS4, RIGI, RIMKLB, RNF145, RNF169, RNF175, RNMT, ROBO1, RORA, RPL22, RPL39, RPS3A, RPS6KC1, RRAGC, RRM1, RRP15, RSF1, RTTN, RWDD2B, RYBP,
RYR2, SAAL1, SALL2, SAMD12, SBF2, SCAF8, SCRN1, SDAD1, SECISBP2, SEMA3A, SEPTIN11, SERPINB1, SERPINB2, SERPINB5, SERPINB7, SERPINB8, SERPINE2, SERTAD2, SET, SETD5, SETX, SHC3, SIK2, SLC11A2, SLC16A1,
SLC1A3, SLC23A1, SLC25A2, SLC25A20, SLC25A37, SLC35B4, SLC35G2, SLC38A1, SLC8A1, SLC9A9, SLFN13, SLFN5, SLITRK5, SLTM, SLU7, SMIM10, SMURF2, SNX30, SPAG16, SPARC, SPART, SPATS2, SPOCK1, SPTLC2, SRBD1,
SRGAP2, SRP72, SSH2, STC2, STIL, STK33, STK4, STON2, STX17, SUPT3H, TAB2, TAB3, TAF15, TAF1D, TAGLN3, TARS1, TCF12, TCF7L1, TENM3, TET3, TFDP2, TGFA, THBS1, THEM4, THOC1,
THSD7B, THUMPD3, TIMP2, TLE4, TLK2, TLL1, TLR6, TM2D2, TMCC3, TMEM126A, TMEM178A, TMEM98, TMOD2, TMSB15B, TMSB15C, TMTC2, TNFAIP3, TNFRSF10D, TNFRSF11B, TNFRSF19, TNRC6A, TOP1, TOX, TPM1, TPP2,
TPT1, TRABD2A, TRAF6, TRAT1, TRIM22, TRIM36, TRIM4, TRIM44, TRIM5, TRIP12, TRPM7, TTC39C, TTF1, TTL, TUBB6, TUG1, TWIST1, TYW3, UAP1, UBA2, UBE2E1, UBE2E3, UGGT1, UNC5C, UPF2,
UPF3B, USF3, USP13, USP32, USP34, USP9Y, UTP15, UTP20, UTP3, VGLL2, VIM, VKORC1L1, VPS13B, VSNL1, VWA8, WDCP, WDFY3, WDPCP, WDR12, WDR26, WDR43, WDR7, WRN, WT1, WWC2,
WWP1, YBX1, YTHDC1, YWHAE, YWHAG, ZBED3, ZBTB26, ZBTB35, ZBTB44, ZBTB47, ZC3H8, ZCCHC7, ZFC3H1, ZFP62, ZFP91, ZKSCAN8, ZMYM4, ZNF12, ZNF121, ZNF134, ZNF189, ZNF217, ZNF22, ZNF227, ZNF277,
ZNF285, ZNF286A, ZNF322, ZNF33B, ZNF385B, ZNF417, ZNF426, ZNF440, ZNF462, ZNF510, ZNF532, ZNF561, ZNF562, ZNF569, ZNF572, ZNF608, ZNF618, ZNF638, ZNF662, ZNF664, ZNF711, ZNF776, ZNF804A, ZNF827, ZNF83,
ZNG1E, ZZZ3

Gene set: GSE235066 7 V 3 CISPLATIN HUMAN
Study: GSE235066
